# BRD-K60866521_idelalisib_HT29_24_h_1.11_um

Organism: Homo sapiens
Source: Harmonizome dataset LINCS L1000 CMAP Signatures of Differentially Expressed Genes for Small Molecules
Set type: small molecule perturbation
Association: gene-small molecule associations by differential expression of gene following small molecule perturbation
Measurement: gene expression by L1000 assay

Increased expression (83):
- 1060P11.3
- ADAMTS5 (ADAM metallopeptidase with thrombospondin type 1 motif 5)
- ALDH1A1 (aldehyde dehydrogenase 1 family member A1)
- ALDH1A2 (aldehyde dehydrogenase 1 family member A2)
- BCHE (butyrylcholinesterase)
- BIN1 (bridging integrator 1)
- CASP7 (caspase 7)
- CCL5 (C-C motif chemokine ligand 5)
- CCL8 (C-C motif chemokine ligand 8)
- CD69 (CD69 molecule)
- CEACAM5 (CEA cell adhesion molecule 5)
- CEACAM7 (CEA cell adhesion molecule 7)
- CLCA1 (chloride channel accessory 1)
- CLCA4 (chloride channel accessory 4)
- COL3A1 (collagen type III alpha 1 chain)
- COL5A1 (collagen type V alpha 1 chain)
- CTSW (cathepsin W)
- CXCL10 (C-X-C motif chemokine ligand 10)
- DCUN1D4 (defective in cullin neddylation 1 domain containing 4)
- DDX3Y (DEAD-box helicase 3 Y-linked)
- EPHB2 (EPH receptor B2)
- FAM30A (family with sequence similarity 30 member A)
- FAM3C (FAM3 metabolism regulating signaling molecule C)
- FCGBP (Fc gamma binding protein)
- FERMT2 (FERM domain containing kindlin 2)
- FGFR3 (fibroblast growth factor receptor 3)
- FKBP11 (FKBP prolyl isomerase 11)
- FXYD2 (FXYD domain containing ion transport regulator 2)
- GCNT3 (glucosaminyl (N-acetyl) transferase 3, mucin type)
- GPER1 (G protein-coupled estrogen receptor 1)
- GRB10 (growth factor receptor bound protein 10)
- GSTA4 (glutathione S-transferase alpha 4)
- GZMA (granzyme A)
- HBEGF (heparin binding EGF like growth factor)
- HOPX (HOP homeobox)
- IGLL1 (immunoglobulin lambda like polypeptide 1)
- IGLV2-23 (immunoglobulin lambda variable 2-23)
- IL18 (interleukin 18)
- IMPA2 (inositol monophosphatase 2)
- ITM2A (integral membrane protein 2A)
- KLK11 (kallikrein related peptidase 11)
- KLRK1 (killer cell lectin like receptor K1)
- KRT6A (keratin 6A)
- LCN2 (lipocalin 2)
- LGALS8 (galectin 8)
- LMO4 (LIM domain only 4)
- LTBP3 (latent transforming growth factor beta binding protein 3)
- MAFF (MAF bZIP transcription factor F)
- MAGEA3 (MAGE family member A3)
- MAGEA6 (MAGE family member A6)
- ME1 (malic enzyme 1)
- METRN (meteorin, glial cell differentiation regulator)
- MINDY1 (MINDY lysine 48 deubiquitinase 1)
- MRPS30 (mitochondrial ribosomal protein S30)
- MSRA (methionine sulfoxide reductase A)
- MTMR11 (myotubularin related protein 11)
- NDRG2 (NDRG family member 2)
- NDUFA3 (NADH:ubiquinone oxidoreductase subunit A3)
- NKG7 (natural killer cell granule protein 7)
- NR4A3 (nuclear receptor subfamily 4 group A member 3)
- PCLAF (PCNA clamp associated factor)
- PDZK1 (PDZ domain containing 1)
- PHLDA2 (pleckstrin homology like domain family A member 2)
- PITX1 (paired like homeodomain 1)
- PLS1 (plastin 1)
- PMP22 (peripheral myelin protein 22)
- PPIC (peptidylprolyl isomerase C)
- PSD3 (pleckstrin and Sec7 domain containing 3)
- RPS4Y1 (ribosomal protein S4 Y-linked 1)
- SATB2 (SATB homeobox 2)
- SERPINB13 (serpin family B member 13)
- SERPINB3 (serpin family B member 3)
- SERPINB4 (serpin family B member 4)
- SETBP1 (SET binding protein 1)
- SIX2 (SIX homeobox 2)
- SLC4A4 (solute carrier family 4 member 4)
- SMAD7 (SMAD family member 7)
- SPINK1 (serine peptidase inhibitor Kazal type 1)
- SRC (SRC proto-oncogene, non-receptor tyrosine kinase)
- TFF3 (trefoil factor 3)
- TNFSF10 (TNF superfamily member 10)
- TTN (titin)
- WDR7 (WD repeat domain 7)

Decreased expression (56):
LRRC41, SLC2A10, RASSF2, PEG10, CCND2, AZGP1, SGCE, SMARCA1, PPOX, SLCO3A1, SORL1, CHGB, IGFBP5, THEMIS2, H2BC8, TFPI2, TRIM14, UCP2, TF, ALB, CCNE2, TMEM97, SMNDC1, FGFR2, SYBU,
ANXA3, CLC, AZIN1, CD74, IGF1R, TFAP2B, SERINC5, SLC38A1, SPINT2, ENPP1, ERP44, AMIGO2, ADIRF, CADM1, ENOPH1, STEAP3, TBC1D9, CRABP1, PDIA3, TSPYL5, DKK3, PAN2, FKBP5, UBE2E3, NEFH,
ARHGEF3, ALDH7A1, ADA2, CPE, ARL4C, MMD
